LJP006 HME1 24H-geldanamycin-0.12
Homo sapiens, Enrichr library LINCS L1000 Chem Pert

Set type: genes differentially expressed after treatment with a drug or compound
Resource: https://clue.io/

Up-regulated or higher (204):
DDR1, GSN, RB1CC1, WDR48, SULT1A2, KRT13, H2BC5, TOX, CDK6, H1-2, NOP53, ITM2C, SARAF, DCN, OPTN, FAM117A, QPRT, CASP10, GNPTAB, DNAJB2, SNHG32, MYLK, ZSCAN18, HSD17B11, IFITM1,
RIOK3, VPS13B, NDRG1, ACTG2, DENND2B, PDLIM1, ZMAT3, TMEM45A, VPS28, LGALS3BP, VAV3, KLHL24, NUMA1, PTTG1IP, AOPEP, HSPA8, TAGLN, ATP9A, SERPINH1, ASCL1, HMGN3, IGFBP3, ANKRD36B, ALDH1A2, ST6GALNAC2,
TRAM1, MXI1, RAPGEF2, PSAP, MID1, PAPSS2, OSR2, MYL9, LMOD1, PBXIP1, EPS8L2, TTC28, HBP1, IGFBP5, CRYAB, EFEMP2, PDCD4, PKIG, SELENOP, ERGIC3, FOXO4, PRUNE2, FAM13B, COL1A2, GPRC5B,
TUSC3, CLIP3, GABARAPL1, PBX1, FBN2, DNAJB1, CCPG1, COL3A1, BLNK, NUPR1, ZDHHC7, OSBPL9, RPL31, CYB561, RPL28, PLXNB2, CCNG1, PGGHG, BTN3A2, DAPK1, CADM1, MAGED2, CLU, MKRN1, MXRA7,
ACTA2, NPC2, FAXDC2, BTN3A1, IGBP1, BBS1, SH3BGRL, EPHB2, GPNMB, SOX4, ACKR3, MEIS2, SQSTM1, CD58, LITAF, TPM1, BRD8, ISYNA1, GRN, TIMP2, N4BP2L1, KRT17, KDM5B, EIF3F, P3H2,
ZMIZ1, TPM2, CBLB, ABHD4, GABARAP, FBLN1, IL32, VNN1, NAV2, ST13, CLN3, FXR1, GOLGB1, LETMD1, PCBD1, MTCH1, LOC220594, GLUL, TLE4, HMOX1, NNT, YPEL5, OGT, CDK19, UCP2,
SULT1A1, SOD2, EIF4B, MN1, MBNL2, C1QB, CREG1, PNRC1, FTH1, ASS1, RCN1, GMPR, CLSTN1, PSG5, LAPTM4A, TNFSF10, CDH3, LTBP1, SNCAIP, CFTR, CD14, OS9, BAZ2B, H2AC6, RARRES1,
GCC2, MATN2, RETREG2, STK38, NXN, TPP1, CHEK2, C1S, EYA2, VAT1, MAOB, CNN1, POLR1D, IL15, MINK1, NBR1, HLA-E, IFITM2, ATP1B1, HSPB1, PIK3R3, FCGBP, LBH, UBA7, H2BC8,
GOLPH3L, OLFM4, TTC3, OXTR

Down-regulated or lower (164):
SRPX NME1 CDC7 CD36 TIPARP PTGS2 GLRX2 MICAL2 TNFAIP6 PLAU EGR3 PCOLCE2 CDC6 ETV1 FTSJ1 SOX9 CDC45 CILP FEN1 TRIB3 F3 INHBA ADIPOQ MCM5 BOP1
RFTN1 SNAI2 MS4A1 PAICS HNRNPAB MCM3 RANBP1 MTHFD1 PTGER3 MAP4K4 ABCE1 STX1A IFRD2 CCND1 ELOVL6 THBS4 PDSS1 SIGMAR1 CCND3 MMD TUBB2A AREG FABP5 SLC43A3 MCM4
EMP1 TIPIN IGHM STC1 EPHA2 COL10A1 TSC22D2 MCM6 POLE2 IER3 NAMPT NAV3 ARHGAP29 GINS1 ELK3 HMGA2 SPRY4 CCR7 ITGB5 SCGB2A2 DCTPP1 GINS2 VCAN PPARG TRAPPC3
STK39 SNRPD1 SLC20A1 MRTO4 TIMM8B CYTL1 NT5E FAM216A RRM2 AZGP1 S100P PLEK2 THBD HOPX PTPN12 STEAP1 AKAP12 ETV5 TGFBR2 FOSL1 PCNA TFPI2 UPP1 ASPH POLR3K
DUSP6 TM4SF1 HBEGF TCL1A G0S2 SYNCRIP EXOSC2 RRS1 SCD PNP RXYLT1 PUS7 MCM10 EREG NOP16 NRN1 PITPNC1 DCK CCL19 NXT1 CCDC86 EIF2S1 TFDP1 CDC25A EIF4EBP1
BYSL ICMT PRIM1 MMP1 DTL CALM1 PHLDA2 SRM TFF1 RTN1 EEF1E1 RIOX2 PHLDA1 EBP CBFB TFAP2B NOLC1 SDF2L1 ALDH1A3 RAI14 RFC5 DKK1 CXCL1 RUVBL1 MYC
PPP3CA ZWINT TIMP4 AK4 ACSL1 TGFA CEP15 TUBG1 SPRY2 DDX10 FABP4 DUSP4 TNFRSF12A F2RL1
